Set: CPC006 SNGM 6H-16beta-bromoandrosterone-11.1
Species: Homo sapiens
Database: Enrichr library LINCS L1000 Chem Pert
Set type: genes differentially expressed after treatment with a drug or compound
Resource: https://clue.io/

Up-regulated or higher (88):
- CD81 (CD81 molecule)
- KLF9 (KLF transcription factor 9)
- IGHM (immunoglobulin heavy constant mu)
- CD4 (CD4 molecule)
- ERLIN1 (ER lipid raft associated 1)
- MAPKBP1 (mitogen-activated protein kinase binding protein 1)
- TMPRSS3 (transmembrane serine protease 3)
- BSPRY (B-box and SPRY domain containing)
- DNMT1 (DNA methyltransferase 1)
- IL16 (interleukin 16)
- NTRK2 (neurotrophic receptor tyrosine kinase 2)
- MPP3 (MAGUK p55 scaffold protein 3)
- ACAA2 (acetyl-CoA acyltransferase 2)
- PRR5 (proline rich 5)
- NPEPL1 (aminopeptidase like 1)
- PRDM4 (PR/SET domain 4)
- BAZ2A (bromodomain adjacent to zinc finger domain 2A)
- PTMA (prothymosin alpha)
- HSP90B1 (heat shock protein 90 beta family member 1)
- XK (X-linked Kx blood group antigen, Kell and VPS13A binding protein)
- OR2J3 (olfactory receptor family 2 subfamily J member 3)
- EFR3B (EFR3 homolog B)
- DVL1 (dishevelled segment polarity protein 1)
- LAMP2 (lysosome associated membrane protein 2)
- IGF1R (insulin like growth factor 1 receptor)
- CYP2R1 (cytochrome P450 family 2 subfamily R member 1)
- MVB12B (multivesicular body subunit 12B)
- ITGB6 (integrin subunit beta 6)
- AIPL1 (AIP like 1 HSP90 co-chaperone)
- ASB4 (ankyrin repeat and SOCS box containing 4)
- NR4A2 (nuclear receptor subfamily 4 group A member 2)
- ZNF586 (zinc finger protein 586)
- AKAP13 (A-kinase anchoring protein 13)
- ENC1 (ectodermal-neural cortex 1)
- XRCC4 (X-ray repair cross complementing 4)
- NPRL3 (NPR3 like, GATOR1 complex subunit)
- ASMTL (acetylserotonin O-methyltransferase like)
- CEP97 (centrosomal protein 97)
- COQ8A (coenzyme Q8A)
- INO80B (INO80 complex subunit B)
- CCDC144A (coiled-coil domain containing 144A)
- ZNF407 (zinc finger protein 407)
- INF2 (inverted formin 2)
- ELAVL2 (ELAV like RNA binding protein 2)
- ALOX5AP (arachidonate 5-lipoxygenase activating protein)
- ATP5PO (ATP synthase peripheral stalk subunit OSCP)
- ARL4A (ARF like GTPase 4A)
- BRD3OS (BRD3 opposite strand)
- FGFR4 (fibroblast growth factor receptor 4)
- ATP2A3 (ATPase sarcoplasmic/endoplasmic reticulum Ca2+ transporting 3)
- MACO1 (macoilin 1)
- SNHG20 (small nucleolar RNA host gene 20)
- RPA1 (replication protein A1)
- REEP4 (receptor accessory protein 4)
- ARID4B (AT-rich interaction domain 4B)
- RREB1 (ras responsive element binding protein 1)
- HSPH1 (heat shock protein family H (Hsp110) member 1)
- HUS1 (HUS1 checkpoint clamp component)
- HACL2 (2-hydroxyacyl-CoA lyase 2)
- DBP (D-box binding PAR bZIP transcription factor)
- CNOT7 (CCR4-NOT transcription complex subunit 7)
- SKA1 (spindle and kinetochore associated complex subunit 1)
- SEC63 (SEC63 protein translocation regulator)
- PPP6R1 (protein phosphatase 6 regulatory subunit 1)
- SFRP1 (secreted frizzled related protein 1)
- APC (APC regulator of Wnt signaling pathway)
- CYBB (cytochrome b-245 beta chain)
- FTSJ1 (FtsJ RNA 2'-O-methyltransferase 1)
- GAPDH (glyceraldehyde-3-phosphate dehydrogenase)
- TM4SF1 (transmembrane 4 L six family member 1)
- LHX1 (LIM homeobox 1)
- PLXNB2 (plexin B2)
- DICER1 (dicer 1, ribonuclease III)
- KCNK15 (potassium two pore domain channel subfamily K member 15)
- PTK2B (protein tyrosine kinase 2 beta)
- DDX31 (DEAD-box helicase 31)
- PRR16 (proline rich 16)
- NREP (neuronal regeneration related protein)
- BNIP3 (BCL2 interacting protein 3)
- CLCN4 (Cl-/H+ antiporter 4)
- ALG12 (ALG12 alpha-1,6-mannosyltransferase)
- MTF2 (metal response element binding transcription factor 2)
- MACF1 (microtubule actin crosslinking factor 1)
- CENPC (centromere protein C)
- ANKRD12 (ankyrin repeat domain 12)
- DBI (diazepam binding inhibitor, acyl-CoA binding protein)
- CMC4 (C-X9-C motif containing 4)
- MARS1 (methionyl-tRNA synthetase 1)

Down-regulated or lower (51):
SPP1, TAF7L, TOR1A, ADCK2, EIF1AX, LAMB4, B4GALT3, FDFT1, PPIG, ATP6V0A2, TNFRSF4, ESRP2, CALM1, NTRK2, COPZ2, RAD9A, IDH2, DRD1, FGA, BAHD1, RAC2, TEF, CDC14B, CDK1, BLMH,
IGFBP1, ZNF91, SNX13, FLOT1, BHMT2, CCL5, DKK3, ARL2BP, DVL2, ESS2, TNFRSF21, BTC, EHD1, DPYD, ARMH3, ACO2, GP2, GABRA4, ADGRB3, GDI2, C6orf62, CD53, EVA1B, ADAR, TRAF5,
ALOXE3
